Organism: Homo sapiens
Source: Harmonizome dataset LINCS L1000 CMAP Chemical Perturbation Consensus Signatures
Set type: small molecule perturbation
Association: gene-small molecule associations by differential expression of gene following small molecule perturbation
Measurement: gene expression by L1000 assay

Increased expression (216):
MEST, APOA1, MTRR, RGN, SERPIND1, TES, OTC, RBMS3, KLF12, APOA2, CFHR2, ADH1A, REEP1, HCFC2, CDO1, VTN, SERPINC1, IL36G, VPS8, C6, ABCG5, APOC3, BCKDHA, IL36RN, FGL1,
ISCU, UGT2B4, CCL20, GPN3, ARG1, F2, APOB, SPRR2B, CALY, TBCCD1, RCBTB2, SULT2A1, SERPINB9, DEFB4A, CCL11, GFOD1, ABCB4, CPB2, NUDT15, NDRG4, SIRT2, UXT, SPATS2, TTR, GET3,
SLAMF7, ATP10D, HYAL1, CEP70, CD69, TGM1, COMMD8, TAF11, CDK14, NR1H2, CUL2, ABCA8, UBE2N, TMEM14A, PRR15L, AMBP, RAB33B, RGS3, ITIH2, LGALS4, IL6ST, ASAP2, HSD17B8, RBFOX1, IFITM3,
GLT8D2, BHMT2, DNAJC24, MMUT, C4BPB, ERAP1, RHCG, PRKAA1, MTERF3, RAD17, CCDC68, AADAC, CYP3A7, PLG, DDAH2, CDK5R1, ASCC3, MAGEL2, DCHS1, ARMC8, GSTA4, LAPTM4A, EPHA3, B4GAT1, AGT,
NEFM, FKTN, COLEC11, ANG, MCC, CPN2, SLITRK5, WDR70, F13B, CD48, FSHB, LAT2, ACSL4, UBE3B, HNMT, LOC730101, NR0B2, HSPB8, MOAP1, CYP3A4, FGF21, KCTD12, CNPY3, TDO2, PROS1,
GAS2, APCS, MARK4, IRAG2, YPEL5, LGALS2, MYL12A, TNNT2, AHSG, AGXT, F10, IMPA1, HLTF, AOX1, QTMAN, MMP10, BLK, OLFML1, HAND1, CAMTA1, CRCT1, RB1, SUCLG1, C8A, ADH1C,
CERS6, CFDP1, DDX39A, BAAT, RNF139, TXNL4B, CYTH4, KCNK10, C5, MTSS1, ACTL6A, CSF3, NNAT, DEFB1, DIABLO, C8B, DNASE1L3, BORCS8, C8G, GATM, RABL3, DDX11, CXCR4, TBCB, ABI1,
AKIP1, FYN, GUCY1B1, STAC, VNN2, PAK2, MZB1, PFKM, FGA, GIMAP4, SLFN12, SMYD3, AHR, RYBP, SIRT5, TNNT1, RARRES2, PTPN2, PDE1C, FUT1, CALD1, CD22, CAMLG, ATP1A3, A1CF,
NVL, NID1, FARS2, CD19, PINLYP, MTRF1, BANK1, EBF2, MYO15A, NAGA, LIN7C, SLC2A2, DSC2, CRP, INSL3, DNASE2

Decreased expression (237):
SMG7, SLC2A1, ALPG, BCR, GLB1L2, SNRPD3, ZER1, CCL18, PEX11A, RAB15, BCL2L13, MCM3AP, BCAN, STX4, RAB36, PPIL2, ABCC1, PRPF3, SQOR, PLCH1, BRWD1, GGA2, B4GALNT1, PATJ, SLC5A2,
GPR132, AP3S2, DHRS2, GSTT2, NF2, SLC16A10, KIF13A, ENO1, MYO5C, CABIN1, CTPS2, ENTREP1, MGRN1, ZNF471, FOXJ1, SETD4, NEIL1, CFAP44, RHPN1-AS1, MAPK1, AZU1, DCLK2, SEMA6A, ZHX3, PDGFC,
SRRM2, PDXDC1, SPECC1L, HGSNAT, OLIG2, KCNJ10, ELANE, RAD54L2, SLC35G2, ZNF75D, MCM7, KMT2A, SLITRK2, CLCN7, ANXA1, AGO2, PEX26, WNT5B, HMGA1, FSCN1, SNX27, SLC35A2, FGFR3, NCF2, PLEC,
LDHB, NOTCH2NLA, MTMR10, CHAF1B, XIAP, RTCB, JPT2, MAFG, ANKH, IKBKB, ARHGAP32, ANGEL1, COASY, DNAI4, RASGRF1, IL13RA1, PILRB, PWP2, SLC5A6, DDX42, LOXL3, ZNF510, SLC26A10P, WDR73, MGAT4C,
COMT, DENND4C, STC1, CSF3R, MPO, CA1, RFX7, PERP, PGK1, TRAM2, PHKA1, HIPK2, REPS1, MAK, TSGA10, OR10H2, NBPF10, NFRKB, VAV3, LMF1, GTPBP1, FHIP2B, PLEKHS1, BEGAIN, INSL4,
KIF24, SLC13A3, CHIT1, PLP2, S100A11, IQSEC2, NOS1AP, FKBP10, PES1, ZBBX, FBXO41, SMARCA2, NKX2-1, PAN2, GABRA5, THOC2, SMOX, HMGXB3, TRANK1, TOP3B, PA2G4, PLEKHA2, DNMT3L, GEMIN4, SLC19A1,
RASL10A, MEGF6, GLOD4, FOXC1, FAM120C, AGBL2, FOXG1, OR10J1, LRP5L, LETM1, STYK1, SCAMP4, NFX1, DUSP4, PPP1R1A, ATP1B3, AFF1, KCNJ16, SYNCRIP, CFAP43, GSPT1, HIRA, ZNF281, RABEP1, TEKT2,
MED15, MST1R, KCND1, LARGE1, PIK3R5, CSNK1D, SYTL2, CDCP1, CADPS2, IFNA10, GOLGA6A, NOTCH2, KHNYN, CCL1, PTGER1, QSOX1, DNAAF11, CLSTN2, IPO13, PI15, CCT6B, RNPEP, HNRNPDL, SLC29A1, GCNT2,
ASMTL-AS1, FUT9, DDRGK1, OBSL1, CFD, FTSJ3, KRT85, OR7A10, KRT36, KIR2DL4, TRIP12, ATP8B4, LINS1, HMBS, ZCCHC2, GRIK4, LOC155060, EIF4ENIF1, FGF20, C1orf35, GORASP1, MDN1, PTBP1, UBAP2, MTM1,
SUSD5, PDE4A, AGO1, CEP170B, GRIA3, PRKDC, DOT1L, USP53, RBM47, BTBD18, CATSPERB, AIRE

Gene set: BRD-K43535770
